BRD-K03063480_PF-477736_A375_24_h_3.33_um
Homo sapiens, Harmonizome dataset LINCS L1000 CMAP Signatures of Differentially Expressed Genes for Small Molecules

Set type: small molecule perturbation
Association: gene-small molecule associations by differential expression of gene following small molecule perturbation
Measurement: gene expression by L1000 assay

Increased expression (109):
- 1060P11.3
- ACTA2 (actin alpha 2, smooth muscle)
- APBB2 (amyloid beta precursor protein binding family B member 2)
- AREG (amphiregulin)
- ASNS (asparagine synthetase (glutamine-hydrolyzing))
- ASS1 (argininosuccinate synthase 1)
- ATF3 (activating transcription factor 3)
- ATF4 (activating transcription factor 4)
- AVPI1 (arginine vasopressin induced 1)
- BASP1 (brain abundant membrane attached signal protein 1)
- BTG1 (BTG anti-proliferation factor 1)
- BTG2 (BTG anti-proliferation factor 2)
- C1orf116 (chromosome 1 open reading frame 116)
- CARS1 (cysteinyl-tRNA synthetase 1)
- CBLB (Cbl proto-oncogene B)
- CD55 (CD55 molecule (Cromer blood group))
- CDKN1A (cyclin dependent kinase inhibitor 1A)
- CEBPB (CCAAT enhancer binding protein beta)
- CHAC1 (ChaC glutathione specific gamma-glutamylcyclotransferase 1)
- COL4A5 (collagen type IV alpha 5 chain)
- CPE (carboxypeptidase E)
- CREM (cAMP responsive element modulator)
- CTH (cystathionine gamma-lyase)
- DDB2 (damage specific DNA binding protein 2)
- DDIT3 (DNA damage inducible transcript 3)
- DLK1 (delta like non-canonical Notch ligand 1)
- DNAJB2 (DnaJ heat shock protein family (Hsp40) member B2)
- DUSP14 (dual specificity phosphatase 14)
- DYRK3 (dual specificity tyrosine phosphorylation regulated kinase 3)
- EGR1 (early growth response 1)
- EPN2 (epsin 2)
- FAS (Fas cell surface death receptor)
- FDXR (ferredoxin reductase)
- FHL2 (four and a half LIM domains 2)
- FILIP1L (filamin A interacting protein 1 like)
- GADD45A (growth arrest and DNA damage inducible alpha)
- GDF15 (growth differentiation factor 15)
- H2AC6 (H2A clustered histone 6)
- H2BC12 (H2B clustered histone 12)
- H2BC12L (H2B clustered histone 12 like)
- H2BC5 (H2B clustered histone 5)
- HMOX1 (heme oxygenase 1)
- IER5 (immediate early response 5)
- IFRD1 (interferon related developmental regulator 1)
- INPP1 (inositol polyphosphate-1-phosphatase)
- ISG15 (ISG15 ubiquitin like modifier)
- ISG20 (interferon stimulated exonuclease gene 20)
- KCTD5 (potassium channel tetramerization domain containing 5)
- KIZ (kizuna centrosomal protein)
- KLF4 (KLF transcription factor 4)
- KLHDC10 (kelch domain containing 10)
- KRT23 (keratin 23)
- MAP1LC3B (microtubule associated protein 1 light chain 3 beta)
- MARS1 (methionyl-tRNA synthetase 1)
- MEIS1 (Meis homeobox 1)
- MOSPD1 (motile sperm domain containing 1)
- MTSS1 (MTSS I-BAR domain containing 1)
- MUC2 (mucin 2, oligomeric mucus/gel-forming)
- N4BP2L2 (NEDD4 binding protein 2 like 2)
- NARS1 (asparaginyl-tRNA synthetase 1)
- NEAT1 (nuclear paraspeckle assembly transcript 1)
- NR3C1 (nuclear receptor subfamily 3 group C member 1)
- NR4A2 (nuclear receptor subfamily 4 group A member 2)
- NR4A3 (nuclear receptor subfamily 4 group A member 3)
- NUPR1 (nuclear protein 1, transcriptional regulator)
- ODC1 (ornithine decarboxylase 1)
- PALLD (palladin, cytoskeletal associated protein)
- PCK2 (phosphoenolpyruvate carboxykinase 2, mitochondrial)
- PEG3 (paternally expressed 3)
- PELI1 (pellino E3 ubiquitin protein ligase 1)
- PHLDA3 (pleckstrin homology like domain family A member 3)
- PMAIP1 (phorbol-12-myristate-13-acetate-induced protein 1)
- PPP1R15A (protein phosphatase 1 regulatory subunit 15A)
- PROM1 (prominin 1)
- PSAT1 (phosphoserine aminotransferase 1)
- PTP4A1 (protein tyrosine phosphatase 4A1)
- RELB (RELB proto-oncogene, NF-kB subunit)
- RGS1 (regulator of G protein signaling 1)
- RGS16 (regulator of G protein signaling 16)
- RND3 (Rho family GTPase 3)
- ROBO1 (roundabout guidance receptor 1)
- RPS27L (ribosomal protein S27 like)
- SARS1 (seryl-tRNA synthetase 1)
- SAT1 (spermidine/spermine N1-acetyltransferase 1)
- SCG5 (secretogranin V)
- SESN1 (sestrin 1)
- SHMT2 (serine hydroxymethyltransferase 2)
- SIK1 (salt inducible kinase 1)
- SLC19A2 (solute carrier family 19 member 2)
- SLC30A1 (solute carrier family 30 member 1)
- SLC35D1 (solute carrier family 35 member D1)
- SLC38A1 (solute carrier family 38 member 1)
- STK38L (serine/threonine kinase 38 like)
- TCIM (transcriptional and immune response regulator)
- TIGAR (TP53 induced glycolysis regulatory phosphatase)
- TNFRSF10B (TNF receptor superfamily member 10b)
- TNFSF4 (TNF superfamily member 4)
- TNPO1 (transportin 1)
- TP53I3 (tumor protein p53 inducible protein 3)
- TRIAP1 (TP53 regulated inhibitor of apoptosis 1)
- TRIB3 (tribbles pseudokinase 3)
- TRIM22 (tripartite motif containing 22)
- TUFT1 (tuftelin 1)
- UFM1 (ubiquitin fold modifier 1)
- WDR19 (WD repeat domain 19)
- XIST (X inactive specific transcript)
- YARS1 (tyrosyl-tRNA synthetase 1)
- YPEL5 (yippee like 5)
- ZMAT3 (zinc finger matrin-type 3)

Decreased expression (129):
- AFP (alpha fetoprotein)
- ALDH1A3 (aldehyde dehydrogenase 1 family member A3)
- ALDOC (aldolase, fructose-bisphosphate C)
- ANP32E (acidic nuclear phosphoprotein 32 family member E)
- ANPEP (alanyl aminopeptidase, membrane)
- APOBEC3B (apolipoprotein B mRNA editing enzyme catalytic subunit 3B)
- ASF1B (anti-silencing function 1B histone chaperone)
- ASPM (assembly factor for spindle microtubules)
- AURKA (aurora kinase A)
- AURKB (aurora kinase B)
- AXL (AXL receptor tyrosine kinase)
- BIRC5 (baculoviral IAP repeat containing 5)
- BNIP3 (BCL2 interacting protein 3)
- BUB1 (BUB1 mitotic checkpoint serine/threonine kinase)
- CA12 (carbonic anhydrase 12)
- CBX3 (chromobox 3)
- CCNA2 (cyclin A2)
- CCNE2 (cyclin E2)
- CCNF (cyclin F)
- CDC20 (cell division cycle 20)
- CDC25A (cell division cycle 25A)
- CDC42EP4 (CDC42 effector protein 4)
- CDC6 (cell division cycle 6)
- CDK1 (cyclin dependent kinase 1)
- CENPA (centromere protein A)
- CENPF (centromere protein F)
- CEP55 (centrosomal protein 55)
- CHEK1 (checkpoint kinase 1)
- COL4A2 (collagen type IV alpha 2 chain)
- COL5A2 (collagen type V alpha 2 chain)
- COL6A2 (collagen type VI alpha 2 chain)
- CRYBG1 (crystallin beta-gamma domain containing 1)
- CYTL1 (cytokine like 1)
- DBF4 (DBF4-CDC7 kinase regulatory subunit)
- DCK (deoxycytidine kinase)
- DKK1 (dickkopf Wnt signaling pathway inhibitor 1)
- DLGAP5 (DLG associated protein 5)
- DPYSL2 (dihydropyrimidinase like 2)
- DSCC1 (DNA replication and sister chromatid cohesion 1)
- DTL (denticleless E3 ubiquitin protein ligase adapter)
- EDNRB (endothelin receptor type B)
- EFEMP1 (EGF-like fibulin extracellular matrix protein 1)
- ENO2 (enolase 2)
- F2R (coagulation factor II thrombin receptor)
- FABP5 (fatty acid binding protein 5)
- FCGRT (Fc gamma receptor and transporter)
- FEN1 (flap structure-specific endonuclease 1)
- FGFR1 (fibroblast growth factor receptor 1)
- FOXM1 (forkhead box M1)
- FSTL1 (follistatin like 1)
- FZD7 (frizzled class receptor 7)
- GINS1 (GINS complex subunit 1)
- GINS2 (GINS complex subunit 2)
- GTSE1 (G2 and S-phase expressed 1)
- HK1 (hexokinase 1)
- HMGB2 (high mobility group box 2)
- HNRNPA2B1 (heterogeneous nuclear ribonucleoprotein A2/B1)
- HNRNPD (heterogeneous nuclear ribonucleoprotein D)
- IMPA2 (inositol monophosphatase 2)
- JADE2 (jade family PHD finger 2)
- KCTD12 (potassium channel tetramerization domain containing 12)
- KIF11 (kinesin family member 11)
- KIF14 (kinesin family member 14)
- KIF18B (kinesin family member 18B)
- KIF20A (kinesin family member 20A)
- KRT5 (keratin 5)
- LMNB1 (lamin B1)
- LMNB2 (lamin B2)
- LPAR1 (lysophosphatidic acid receptor 1)
- LSM5 (LSM5 homolog, U6 small nuclear RNA and mRNA degradation associated)
- LTF (lactotransferrin)
- MAD2L1 (mitotic arrest deficient 2 like 1)
- MCM10 (minichromosome maintenance 10 replication initiation factor)
- MCM3 (minichromosome maintenance complex component 3)
- MCM4 (minichromosome maintenance complex component 4)
- MCM5 (minichromosome maintenance complex component 5)
- MCM6 (minichromosome maintenance complex component 6)
- MGP (matrix Gla protein)
- MICB (MHC class I polypeptide-related sequence B)
- MKI67 (marker of proliferation Ki-67)
- MMP12 (matrix metallopeptidase 12)
- MSH2 (mutS homolog 2)
- MYBL2 (MYB proto-oncogene like 2)
- NCAPG (non-SMC condensin I complex subunit G)
- NDC80 (NDC80 kinetochore complex component)
- NEIL3 (nei like DNA glycosylase 3)
- NES (nestin)
- NID1 (nidogen 1)
- NMT2 (N-myristoyltransferase 2)
- NQO1 (NAD(P)H quinone dehydrogenase 1)
- NSD2 (nuclear receptor binding SET domain protein 2)
- NUSAP1 (nucleolar and spindle associated protein 1)
- OIP5 (Opa interacting protein 5)
- PBK (PDZ binding kinase)
- PLBD1 (phospholipase B domain containing 1)
- PLIN2 (perilipin 2)
- PLOD2 (procollagen-lysine,2-oxoglutarate 5-dioxygenase 2)
- POLE2 (DNA polymerase epsilon 2, accessory subunit)
- POSTN (periostin)
- PRSS23 (serine protease 23)
- PSIP1 (PC4 and SRSF1 interacting protein 1)
- RFC2 (replication factor C subunit 2)
- S100A7 (S100 calcium binding protein A7)
- SAP30 (Sin3A associated protein 30)
- SERPINE2 (serpin family E member 2)
- SFN (stratifin)
- SFRP1 (secreted frizzled related protein 1)
- SHCBP1 (SHC binding and spindle associated 1)
- SKP2 (S-phase kinase associated protein 2)
- SLC16A3 (solute carrier family 16 member 3)
- SLC37A4 (solute carrier family 37 member 4)
- SLC5A3 (solute carrier family 5 member 3)
- SMC4 (structural maintenance of chromosomes 4)
- SPARC (secreted protein acidic and cysteine rich)
- SPC25 (SPC25 component of NDC80 kinetochore complex)
- ST3GAL5 (ST3 beta-galactoside alpha-2,3-sialyltransferase 5)
- STMN1 (stathmin 1)
- TACSTD2 (tumor associated calcium signal transducer 2)
- TFAP2B (transcription factor AP-2 beta)
- TIAM1 (TIAM Rac1 associated GEF 1)
- TK1 (thymidine kinase 1)
- TM4SF1 (transmembrane 4 L six family member 1)
- TMPO (thymopoietin)
- TPX2 (TPX2 microtubule nucleation factor)
- TRIP13 (thyroid hormone receptor interactor 13)
- UBE2C (ubiquitin conjugating enzyme E2 C)
- VRK1 (VRK serine/threonine kinase 1)
- WWTR1 (WW domain containing transcription regulator 1)
- ZNF22 (zinc finger protein 22)
